Gene set: FCGR2A
Species: Homo sapiens
Database: Harmonizome dataset LINCS L1000 CMAP CRISPR Knockout Consensus Signatures
Description: Fc fragment of IgG, low affinity IIa, receptor (CD32). This gene encodes one member of a family of immunoglobulin Fc receptor genes found on the surface of many immune response cells. The protein encoded by this gene is a cell surface receptor found on phagocytic cells such as macrophages and neutrophils, and is involved in the process of phagocytosis and clearing of immune complexes. Alternative splicing results in multiple transcript variants. [provided by RefSeq, Oct 2008] (NCBI Entrez Gene Database, 2212)
Link: https://ncbi.nlm.nih.gov/gene/2212
Set type: gene perturbation
Association: gene-gene associations by differential expression of gene A following perturbation of gene B
Measurement: gene expression by L1000 assay

Increased expression (250):
MT1X KRT5 LTF APOD PMP22 TNC EMP1 TGFBI TXNDC9 PIP FABP4 KRT7 KRT17 G3BP1 MT1G GNAS BLTP2 CHAC1 TPBG SLC38A1 CD9 BASP1 IL6 MT1E CHEK1
KRT14 CYTL1 TSC22D1 MNAT1 PUF60 IKZF1 CSTA ASNS MMP3 TRIM29 KRT81 SPARC CEACAM8 PEG10 HLA-B SH3BP4 MT1H KRT15 KRT13 PLPP2 MT1HL1 TRIP6 KDM5D GREM1 SLC7A5
COPS7A OXA1L RGS13 CRABP2 NIT1 EIF1AY GABRP TIMP3 DEFA4 VTCN1 VIM KCNN4 TUBA4A AKR1B1 SUPV3L1 PLAU DHRS2 SOX11 CDK2AP1 S100A9 PON3 CYP1B1 HACD3 OXTR POU2AF1
SCGB2A2 MRPS30 MSX1 S100A2 TENT5A IL11 RUNX3 INHBA COL6A2 CYC1 MS4A3 STC1 REEP5 NFIC ASPH FKBP11 SPRY1 ZBTB16 MS4A1 NFIB MT1F MPZL2 FGF9 TCF7L1 CCN2
UAP1 MDH1 DDX3Y ADAMDEC1 SWAP70 COL15A1 CCR7 SLC7A11 MFAP5 S100A8 HMG20B ACKR1 SLC7A1 INHBB SERPING1 TP63 MMP7 PFKFB3 H1-0 TGFBR3 EIF5B NME4 CCNA2 SERPINB2 PLIN1
FGFR1 MET PLTP TMED3 AZGP1 SHC1 SCGB1A1 PAX5 HEATR1 PPL VAMP1 ADIPOQ NDRG2 CD37 PSAT1 PRTN3 RND3 TPM2 CFD BRD4 CXCL1 IL7R CCNC WFDC2 HLA-C
PFDN2 COL6A1 WBP4 MCF2L BZW2 SYBU SHOC2 DEPDC1 OLFM4 FASN ETS2 CXCL13 TLE5 SNX7 JCHAIN TNFAIP6 SIRPA STX4 NUFIP1 PEA15 HMGB1 CD81 MAN2A1 DHDDS CLCA4
FGF13 ZYX CXCL6 P4HTM RNASE3 ELF1 STATH TRAF3IP2 MEOX1 FXYD5 SF3A2 EDNRB CD40 TNMD GPNMB GAL IDO1 EIF5A PHB2 CNTN1 CCL18 PMCH GPI BMP2 TGIF1
CTSK FCER1A GNE COMT PLVAP MYB TFAP2C PIGR SRSF1 ADAT1 SOX9 LHFPL6 SEC62 TCF4 S100A11 POPDC3 CRABP1 CLC G6PD STK17A NSA2 MMP10 TACSTD2 NPTN YBX3
SC5D ADK UGP2 ARNT2 UCHL1 CCT5 SLC26A3 HSPA14 MTA1 NTRK2 TRAF4 MPO TNFRSF12A SUPT6H DSC2 CD74 CEACAM7 HMGCS1 CST6 PCBP2 KDSR ITIH5 SLC25A46 SRP14 FLOT2

Decreased expression (250):
DIPK1A, RNF128, C2CD5, SERPINA1, AKAP12, CHST15, HERC5, MAF, PLAAT4, AOC1, PTGIS, ISG15, TMSB15A, PUDP, DPYD, RUFY3, DMTF1, GATA6, LGALS2, EIF5, GUCY1A1, ERAP2, MDK, VNN1, GALNT11,
CPVL, PNMA2, F2RL1, DPP4, ITGA4, PCTP, GUK1, ZBTB20, AHR, BST2, SERPINB6, ABCG2, HAL, GBP2, POLE2, MYRF, ENOPH1, MX1, MMD, VCAN, ENPEP, CFI, ECHDC2, MYH10, NUDT11,
PIEZO2, PLAAT3, TBX2, NPR3, CX3CR1, ARID4A, FLRT3, PLSCR4, SPINK1, C7, PDGFC, CLIC3, DDX60, SLC7A7, TJP2, YTHDF1, DAPK1, SMC1A, STS, SFTPA2, F2R, BCL2L1, CNPY3, CDKN2C, G3BP2,
FXYD2, MX2, PDZK1IP1, SRC, MARCKSL1, FRZB, IFI27, TOX3, CHFR, PBX3, PLBD1, ALDH1A2, ENC1, GBP1, ZDHHC17, CD300A, ICAM2, ANXA10, PELI2, JAM3, SAMSN1, USP32P2, KLK6, ATP8A1, ACAA2,
NLRP2, GLDC, SORT1, S100PBP, QPRT, TMC5, KLF11, SLC3A1, AKR7A2, GULP1, KLK10, MTMR11, PHTF2, PEG3, CLEC7A, PARP12, TMEM164, ADAP2, CHST2, NELL2, COLEC12, PBLD, RARRES2, TYRO3, KLK8,
SELPLG, IFI30, GBA3, GCH1, RCBTB2, KAT2B, COBL, KLK11, FGFR3, MAN1C1, NUDT4, NID1, NOD2, BAMBI, NANOG, ITGAV, ATP2B4, CRYBG3, SRGN, DPEP1, KCNJ15, NELL1, INAVA, OAS1, EDNRA,
NADK, ADD3, IQGAP2, COLEC11, MGP, C1orf115, GDPD5, HIC2, FMO1, RNF167, MME, APOBEC3G, ZNF83, NR1D2, TRIB3, PLN, ATXN1, HERC1, EFEMP1, AK4, OAS3, WWTR1, MACF1, NDUFB7, DMXL2,
RNASET2, PLEK, CTSH, GALC, ARHGAP6, NOX4, CHRNA3, ODC1, HPSE, C3AR1, TMEM168, SFRP4, TNFSF4, DUSP22, GSTM3, PALLD, SIDT2, TNIK, LAIR2, NRCAM, AGT, CD1B, LGALS9, LAMP3, TFF2,
TUG1, ZNF160, NHS, DDX39A, DIAPH2, MAN1A2, SLC16A4, AMIGO2, AEBP1, VCAM1, GPX3, NID2, PRP4K, BICD1, PNMA8A, PNMA1, GALNT6, RRM2, MATN2, RESF1, APOL1, TCF21, ABHD2, HOXC6, LAPTM4B,
VAMP8, KLHL23, LPCAT1, FNBP1L, GUCY1B1, PDZD2, CDC45, PLLP, ADA, WT1, IFI35, CHN2, IRF7, RAG1, GIMAP4, GAPDH, UNC13B, ABCA3, SFTPB, SLC1A1, ETFB, AFF1, TNFRSF1B, NINL, ABAT
